Gene list: thioridazine-1010
Species: Homo sapiens
Database: Enrichr library Old CMAP
Set type: genes differentially expressed after treatment with a drug or compound
Resource: http://www.broadinstitute.org/cmap/

Up-regulated or higher (100):
LDLR, KLF6, NR4A1, NDRG1, CCNG2, VEGFA, LPIN1, MT2A, EGR1, HES1, DDIT4, DVL2, DDIT3, H2BC8, DUSP1, H2BC7, CEMIP, RDH11, BCL6, ISG20, DUSP4, WSB1, NFIL3, PPP1R15A, DUSP5,
HERC5, TRIM2, BIRC3, BHLHE40, SFXN3, NR4A2, RGS2, ZFP36, TNFAIP3, SEMA3B, H1-2, JUN, LRIG1, SOX9, MT1X, IRS2, PHLDA1, CYLD, KLHL24, ALPK1, GRB7, NFKB2, H2AC8, H2BC10, ZNF165,
IRF1, ATF3, H2BC17, INHBE, GADD45B, JUND, H3C2, HBP1, TRIB3, OASL, PMAIP1, SYNGR3, RND1, MUC5B, CLUHP3, SLC7A11, KLF3, TENT5C, PER1, ICAM1, AKR1C1, H2AC13, IER5, HSD17B7, FOS,
WIPI1, HSPA6, SAT1, INSIG1, OPTN, PNRC1, IFIT1, BMERB1, HMOX1, KLF2, GEM, CGA, TSPYL2, RGS10, ITPR1, H2BC11, H2BC21, SQSTM1, RELB, ETS2, N4BP2L2, H2BC4, MAFF, HMGCS1, GADD45A

Down-regulated or lower (100):
MARCHF2 ACADSB ACTR8 ADGRA3 AFAP1 ANKEF1 ASH1L ASTE1 BCL11B BMP4 BRINP3 BRIP1 CCNE2 CDKN2C CEBPA CHST10 CLSPN CTPS1 CYP2J2 DTWD1 E2F1 EEF2KMT FILIP1L FJX1 FMO4
FOXRED2 GALT GDAP1 GHR GIT1 HEY2 IFT70A IL17RB KCNS3 LCP1 LRRC49 LYPLA2P1 MANSC1 MAP3K1 MCC METTL16 MMACHC MUM1 NAP1L2 NAT1 NDRG4 NOC2L NRGN P2RY2 P2RY6
PLCXD1 POLR1G PPP1R3C PPP4R3B PRKX PRMT7 PRR15L PRRG1 PSME3IP1 PTDSS2 R3HCC1L RAD54L2 RALGPS2 RANBP6 RBL1 RBM14 RGS19 RHPN1-AS1 RRS1 SCD5 SEMA4A SLC16A6 SLC25A40 SLC35C1 SMPDL3B
SNHG3 SOBP STARD5 THNSL1 THRAP3 TMEM177 TRAF5 TRAPPC14 TRIM25 UBQLN4 UNC119 UTP20 XK XRCC3 XYLT2 ZBTB6 ZCWPW1 ZFP30 ZMYM3 ZNF408 ZNF492 ZNF552 ZNF611 ZNF813 ZSCAN31
